Organism: Mus musculus
Source: Enrichr library RNAseq Automatic GEO Signatures Mouse
Set type: genes differentially expressed between conditions of a GEO RNA-seq study

Up-regulated or higher (250):
1810010H24Rik, Abhd4, Acaa1b, Adam33, Aff3, Agl, AI607873, Amd2, Anapc16, Arl3, Arl4d, Arrdc2, Arsa, Asb3, Asl, Ass1, Atp8b5, Atpaf2, Btnl7-ps, C1s1, C3, Camk1, Ccdc28b, Ccng1, Cd101,
Cd209d, Cd59b, Cdkn1b, Cdkn2d, Cebpg, Ces1d, Cfap418, Chac1, Clec2d, Cmss1, Cox14, Cox16, Crebrf, Cstad, Ctsb, Ctsc, Cxcl10, Cyb5a, Cyren, D130007C19Rik, Dcn, Ddit4, Deptor, Dhfr, Dhodh,
Dnaaf2, Dpep1, Dph7, Drap1, Dynlt1b, Ece1, Echdc2, Emid1, Endog, Eno3, Epb41, Erp44, Exosc1, Fam131a, Fam133b, Fam169a, Fam184a, Fbxo32, Flywch2, Fn3k, Fscn2, Ftsj1, Gabrr2, Gadd45a, Gadd45g,
Gcat, Gdf10, Gfer, Gid4, Glul, Gm10284, Gm10327, Gm10566, Gm11847, Gm12397, Gm20458, Gm20878, GM28048, Gm28438, GM42742, Gm4631, Gm527, Gm9522, Gpank1, Gpx1, Gpx3, Gramd4, Grap, Grhpr, Gstm2,
Gtf2h2, H6pd, Hectd3, Hoxd4, Hoxd8, Hoxd9, Hs3st5, Ifit3, Ighm, Il15, Irf2, Itpk1, Kcnip2, Kdg4, Klhl21, Klhl38, Kpna2-ps, Krr1, Lamtor2, Ldha, Letmd1, Lhpp, Lonrf1, Lrrc8a, Mab21l1,
Map1lc3b, Mapk1ip1, Ebf3, Mbnl1, Mdk, Me3, Mettl18, Mettl21e, Mettl23, Mettl3, Micu3, Mlf1, Mospd1, Mpnd, Mrps24, mt-Atp6, mt-Atp8, mt-Co2, mt-Co3, Mtap, Mtmr14, Mutyh, Mylk2, Nek6, Nol9,
Npc1, Nr1h3, Nrtn, Nxt1, Oacyl, Ogfod2, Oma1, Omd, Osr1, Otog, P4ha1, P4htm, Palb2, Pam16, Pcolce2, Pcp4l1, Pde7a, Pdzd7, Penk, Phaf1, Phospho2, Pak1, Pla2g2d, Plcd3, Pnmt,
Pnpla7, Pnpo, Polr3c, Pomk, Ppp1r15a, Prdx3, Procr, Ptges3l, Rarres2, Rasd2, Rasgef1a, Reep1, Rhebl1, Rhot2, Rnf114, Rnf5, Rnpep, Rom1, RP23-316L10.2, Rpf1, Rpia, Rpp21, Rsrp1, Sec61b, Selenop,
Sgip1, Slc10a6, Slc19a2, Slc25a35, Slc25a37, Slc43a1, Slc8a3, Smarca1, Sorbs3, Spata6l, Spr, Sqor, Stxbp4, Syt3, Tbc1d15, Tceanc2, Polk, Tgfbr3l, Thrsp, Tirap, Tmem106b, Tmem140, Tmem147, Tmem160, Tmem178b,
Tmem181b-ps, Tmpo, Tpbgl, Trim63, Tsc22d3, Ttll4, Tusc2, U2af1l4, Ube2v2, Wee1, Ybx2, Zdhhc12, Zfand5, Zfas1, Zfp180, Zfp354a, Zfp493, Zfp691, Zfp759, Zfp773, Zfp82, Zfp874a, Zfp953, Zfp956, Znhit3

Down-regulated or lower (250):
Npr3, Prepl, Pdia6, Afap1l1, 2310022B05Rik, Ccdc136, Ppip5k1, Myl12a, Fam43a, Jam3, Tmem8b, Hspb3, Vps37c, Cbx4, Ppp1r27, Adcy1, Abca5, Ttyh3, Fhl1, Kif13a, Celf1, Palld, Synpo2l, Slc16a6, Zp2,
Scube2, Cyp2j6, Ehbp1l1, Ahdc1, Rad9b, Bcar1, Map4, Gadl1, Adprhl1, Rab15, Myl6b, Dnai4, Gprasp1, Klhl34, Ttc9, Sh2d4a, Sync, Camsap1, Usp11, Stau2, Amotl1, Rcor2, Rapgef1, Dlg2, Dpf1,
Kremen1, Homer2, Micu2, Myl2, Obsl1, Tnni1, Shc4, Erc2, Otulin, BC067074, Ap1b1, Nin, Tom1, Hspa1l, Trim7, Ces5a, Nt5c2, Cry2, Igsf1, Myo18a, Mycbp2, Tulp4, Nln, Inpp5a, Dusp18,
Btbd9, Usp28, Inpp4b, Dok5, Sergef, Natd1, Casq2, Diaph1, Mapt, Itga9, Prkcz2, Anxa7, Atrnl1, Camk2d, Sbk1, Atp9a, Tpm3, Myo9a, Myh3, Xpo4, Nlrc3, Smim3, Plekhh2, Kat2b, Tnnt1,
Ryr3, Maged1, Tsga10, Alox12, Abcc1, Zscan18, Vwa7, Zmym4, Prxl2a, Lbh, Apbb1, Tead4, Atat1, P3h2, Asap2, GM17615, Rc3h2, F2r, Pdcd6ip, Myh7, Slc25a23, Arhgef12, Plp2, Mvp, Rassf3,
Npnt, Bace2, Itgb1, Wdr1, Slc12a4, Rab11fip3, Arpp21, Maged2, Atp2a2, Stk32a, Cand2, Eea1, Gsto1, Slco5a1, Ldlrad3, Tceal5, Igdcc4, Gm20708, Dhrs9, Armc2, Bcl9l, Frem2, Zfp710, Sbf2, Rps6ka5,
Tead1, Plekho1, Bcl7c, Kcnq4, Ocln, Arhgef10l, 6430548M08Rik, Lix1l, Rbfox2, Evi5l, Trpm4, Micall1, Nckap5, Nisch, Myom3, Ldaf1, Mtus1, Dnmt3a, Qsox1, Hdx, Ift81, H2bc8, Fam20c, Abhd12b, Pdlim1,
Arhgap44, Myh6, Sv2b, Pja2, Cobll1, Vash1, Gsk3b, Pigo, Tshz3, Ints13, Snx4, Akap6, Large1, Bend7, Mettl9, Csdc2, Hmgb3, Atp1b4, Rab11fip5, Prox1, AW551984, Krt222, Arfgap3, Tnnc1, Micu1,
Slit1, Actr1b, Fhl2, St6galnac4, Pomgnt1, Dnaja4, Uxs1, Slc4a3, Ablim1, B3gnt2, Usp13, Il17d, Psmd5, Cyrib, Fam120c, Ube2n-ps1, Arsg, Mboat1, Prkaca, Erc1, Lgi1, Slc16a13, Mettl21c, Crim1, Prrx1,
Ampd2, Plpp1, Mreg, Rell1, Krt80, Carhsp1, Foxn3, Ano3, Chrna1, Opn1sw, Acsf2, Fkbp11, Impa2, Itga7, Cast, Fzd9, Akap7, Rhoc, Sbk3, BC053393, Gabbr1, Bag2, Cul7, Msantd3, Cmtm8

Set: Ectodysplasin Ed Increases Sensitivity GSE100686 1
Study: GSE100686
